Organism: Homo sapiens
Source: Harmonizome dataset GEO Signatures of Differentially Expressed Genes for Kinase Perturbations
Set type: kinase perturbation
Association: gene-kinase associations by differential expression of gene following perturbation of kinase
Measurement: gene expression by microarray

Increased expression (300):
ADD3, INPP5E, GGA1, RPL23, COG7, FOXD2, TPI1, TMIE, RPS28, ADAMTS5, BNIP3, APP, ANKRD13D, KREMEN1, KRT34, DMWD, SLC2A1, IL17RA, NDRG2, DNTT, GLIS3, ADGRV1, CIMAP1B, NFKBIZ, AIFM2,
KCTD1, ARHGAP6, AUH, SORCS1, SHISA5, FTH1, BCL2L11, RAB11FIP1, GABRG3, ABHD4, CD40, TRIM7, ABCA7, PNMA1, DNAAF4, HLF, SYNGR4, RIMS2, SHARPIN, RAB3IL1, TOX, TRIM14, KATNIP, ACE, TSC22D4,
ABHD18, ATP8A1, TMEM176B, FAM204A, ANKDD1B, ABHD2, DKK2, SLC22A8, MXI1, TRIOBP, PYCR1, ATXN10, ATXN7L1, LTBP4, POSTN, PLAC8L1, SYCN, CTSD, LAPTM5, GSC2, ACVR1C, GOLGB1, LGALS12, BNIPL, PIP5K1B,
DDR1, TCN2, SLITRK3, IGSF5, MAP1LC3B, ABCC12, PARD3B, CD96, FOSL2, ING4, FOXH1, HAPSTR1, CLEC3B, PGK2, FMO5, PHF19, PLEKHA5, MAPK3, PTPN13, QSOX1, MPEG1, TMEM132E, SLC38A10, TNFRSF1A, PLIN2,
PGRMC1, PGK1, HOXA4, UBXN11, TRNP1, COL20A1, MYBPC3, MINDY2, TAS1R2, MFSD6L, CPTP, TPP1, CDX2, TTC21A, GDI1, DOCK9, RGS3, CNNM3, ESRRB, NOTUM, KLF13, RCAN2, PIK3CD, BATF2, KRT83,
TMLHE, SNAI2, SPOCK3, ACOT11, C16orf89, INHBB, TRAF1, ST8SIA1, PLIN5, SLC25A25, UBXN10, MLLT6, KIAA0930, KPNA6, WDR38, AGXT, SARAF, ATP1A4, ZBTB16, PGAM1, CTSF, TNIP1, SARDH, ACSM2A, NDST3,
ITPR3, EML3, FGFR3, TGFA, ADCY5, EGFR, EPDR1, GPR108, DMTF1, SCNN1B, SOX30, CXCL12, TMEM89, CCDC13, AHR, TNS4, PAQR7, RASA4, NDFIP1, IL40, OS9, NRXN2, FAM163B, LANCL1, C1orf198,
ALDOA, HIGD1A, RS1, HSPA2, LDAF1, RAB11FIP2, PAFAH2, PSCA, GPR146, BSN, ACAD10, ANKUB1, ARMCX2, IGIP, F10, ACSS1, CNTD1, AP5Z1, NXPH3, KLHL6, SPTBN4, KLRC1, STK36, NIPAL3, PRSS23,
MFNG, LRRC18, FTCD, NR3C1, TMEM230, CIMIP5, PLEKHA2, CTSB, MYCBPAP, SH3KBP1, MOK, IFNA4, CHRM1, EFEMP1, WDFY1, ENTPD2, IL22RA2, RHOBTB1, NPHP4, TAGLN2, DCAF12, PIM2, KIF1C, S100A6, MXD1,
PHF24, FBXL20, RHO, CCDC61, ABCD2, CCDC80, SLC67A1, AK4, C19orf12, UBE2D2, KNDC1, MMP16, COL5A3, TAS2R4, SUPV3L1, AVPR1A, ST6GALNAC6, CYBC1, KCNV1, RETREG2, FAAH, BOC, HECTD4, PCDHAC1, ERO1A,
FBXO41, TGFB2, SYN3, ITPKA, ARRDC1, CD82, GPNMB, FAM131C, RIGI, TTLL3, MIP, ULK4, CYP4F2, ERLIN2, TYR, LAT2, TTC16, PTGES, FAM3A, PFKFB2, C14orf180, DNAJC22, KLF3, RUSC1, LTAP1,
C1orf105, PRLR, NDRG1, PTGS1, KCNA2, PCDH10, UBE2H, NEIL1, PCMTD2, DYNLT5, GUCY1B1, ENTREP1, RTN4, SERPING1, KCNK15, ADCYAP1, STYK1, PIGZ, RTBDN, RNF19A, RNASEL, HRH1, RPS26, SCLT1, GPR88

Decreased expression (300):
GET4, API5, HAUS4, POLD2, ARPP19, SNRPB, UMPS, KRAS, NCAPH, WDHD1, PIK3R3, CDK4, WDR55, ATP23, ELOA, SF3A3, NADK, MRTO4, CD2BP2, DHODH, CDC5L, RASL11B, PRDM4, PLEKHF1, STAG1,
SERTAD4, ACTL6A, CS, PHB2, RBM14, MVK, RRP15, CCT7, MRPS2, TSN, EPS15, TGS1, RPA2, MAP3K4, APIP, GEN1, ATP5MC3, GTSE1, REPS1, CNIH1, GTF2H2, YTHDF1, STUB1, BUB1B, ZMYND19,
PSMG1, PROM1, AIFM1, SRSF2, COQ6, PLRG1, GTF2H4, RBM28, NEK6, C1QBP, USP3, XPO5, KARS1, NDE1, G3BP1, CDC45, CTNNBL1, SMNDC1, NME1, MARCHF5, MIGA2, PIGC, DNAJC8, ACO2, CIAPIN1,
TMEM183A, TTL, NFATC3, POLR2G, SET, BEX1, NMRAL1, GFER, MMS22L, BTNL9, MED4, BIRC5, DNMT1, LRPPRC, CPPED1, CENPU, INTS3, BUD23, FDPS, DTYMK, SUV39H1, LIMD1, BLM, GEMIN5, HSPA9,
MTFR2, HS6ST2, CKAP2, COPS7B, EIF3G, TUBB, PSMC3, SEPHS1, MFSD2A, XPO1, HAUS6, DERL2, FCSK, NDUFS3, AMZ2, EXOSC4, MTHFD2, EMC8, KIAA0040, PSMB5, GLRX5, CTPS1, PRPF3, JPT1, FEN1,
AARSD1, TARS1, CYP26B1, FBXW7, HDAC3, OLA1, ANAPC4, TRIP13, MRPL2, CNST, TAF5L, NMT1, GPN3, DYNLL1, BRMS1L, TSEN34, USP39, TARS2, LSM6, LRRC57, MLST8, CDH4, GPSM2, HMMR, RPP14,
LPCAT1, NUDT3, CHD1L, EIF4A3, PKIB, RBL1, CCN2, NDOR1, ZDHHC6, CCDC12, VPS25, EMD, MRPL14, TIPIN, DAND5, DSN1, ARMC10, C9orf40, PPP1CA, PARD6G, NPRL2, C8orf33, TMEM135, VASH2, CDCA8,
TK1, SHMT1, ENPP3, EME1, CKS1B, RPA1, NSMCE3, EBI3, TICRR, MRAP, CCNB2, POLD3, PSMD8, NDUFS1, CDC25B, CLNS1A, FER, ABCF2, PCDH11X, EIF2B3, TACC3, RFC5, ZDHHC7, GREM2, FNTA,
MIS12, RDM1, RNASEH1, IKZF5, PSMC2, TOR1B, SLC25A13, PPP4R1, XTBD1, GRK6, DNAJC9, ENSA, MAF1, TMED1, LDLRAD4, TBCB, ICAM2, RRM2, ANGPTL1, PSRC1, DDX18, IPO5, CWF19L1, ABCG2, RCL1,
BUB1, DNAJA3, REV1, LAP3, TTK, IDH3G, MTHFD1, TIPE1, RNF121, LYAR, TTC23, CDCA5, ARL6IP4, ELAC2, RARS1, ESS2, CARS2, TSEN15, NCBP1, CDK2AP1, COPS6, YIF1B, NUBP1, DEPDC1B, PUS7L,
ZNF410, LEO1, NSFL1C, TMEM242, NCAPD3, ING5, RIMKLB, CCNA2, IPO9, MYH11, UBAC1, BAG2, CRELD2, ZSCAN22, PHF5A, FMNL2, TIMM44, PRSS12, CPSF4, NME2, MMRN1, BUB3, INTS15, TCF19, CIPC,
MXD3, LIG1, NAXE, CRYZ, CNOT9, NDC1, TAF12, RACGAP1, THAP12, RIPK3, G3BP2, HNRNPF, JAGN1, HAX1, ZNF319, IPO8, CSK, PDSS2, UBE2Q1, METAP1, NSUN4, LAMTOR1, DHRS4, GTF3C6, VPS28

Gene set: TGFBR2_knockout_296_GSE22989
Study: GSE22989
Link: http://www.ncbi.nlm.nih.gov/geo/query/acc.cgi?acc=GSE22989
